# Gallic acid (hydrate)_BT-474

Organism: Homo sapiens
Source: Harmonizome dataset Tahoe Therapeutics Tahoe 100M Perturbation Atlas
Set type: drug perturbation
Association: gene-drug perturbation associations by differential expression of gene following drug perturbation
Measurement: gene expression by RNA-seq

Gallic acid (hydrate) perturbation in BT-474 cell line (Tahoe Therapeutics)

Increased expression (100):
- RPL23 (ribosomal protein L23)
- NCOA3 (nuclear receptor coactivator 3)
- INTS6 (integrator complex subunit 6)
- CDK12 (cyclin dependent kinase 12)
- LUC7L3 (LUC7 like 3 pre-mRNA splicing factor)
- LPP (LIM domain containing preferred translocation partner in lipoma)
- HNRNPA2B1 (heterogeneous nuclear ribonucleoprotein A2/B1)
- PPP6R3 (protein phosphatase 6 regulatory subunit 3)
- CEP250 (centrosomal protein 250)
- ARIH1 (ariadne RBR E3 ubiquitin protein ligase 1)
- NEDD4L (NEDD4 like E3 ubiquitin protein ligase)
- STAT1 (signal transducer and activator of transcription 1)
- PTPRK (protein tyrosine phosphatase receptor type K)
- CATSPERB (catsper channel auxiliary subunit beta)
- GMDS (GDP-mannose 4,6-dehydratase)
- PDLIM5 (PDZ and LIM domain 5)
- PSMD3 (proteasome 26S subunit, non-ATPase 3)
- ZSWIM6 (zinc finger SWIM-type containing 6)
- STXBP4 (syntaxin binding protein 4)
- HNRNPC (heterogeneous nuclear ribonucleoprotein C)
- BAZ1A (bromodomain adjacent to zinc finger domain 1A)
- AGAP1 (ArfGAP with GTPase domain, ankyrin repeat and PH domain 1)
- IFI6 (interferon alpha inducible protein 6)
- DENND1A (DENN domain containing 1A)
- RPS6KB1 (ribosomal protein S6 kinase B1)
- PLSCR2 (phospholipid scramblase 2)
- UQCC1 (ubiquinol-cytochrome c reductase complex assembly factor 1)
- UBE2E2 (ubiquitin conjugating enzyme E2 E2)
- RPL37A (ribosomal protein L37a)
- TRIO (trio Rho guanine nucleotide exchange factor)
- DNAH14 (dynein axonemal heavy chain 14)
- THSD4 (thrombospondin type 1 domain containing 4)
- PTK2 (protein tyrosine kinase 2)
- SP100 (SP100 nuclear body protein)
- DTNA (dystrobrevin alpha)
- FNDC3A (fibronectin type III domain containing 3A)
- TPT1 (tumor protein, translationally-controlled 1)
- VCL (vinculin)
- LARGE1 (LARGE xylosyl- and glucuronyltransferase 1)
- DDX5 (DEAD-box helicase 5)
- RAB7A (RAB7A, member RAS oncogene family)
- HSPA5 (heat shock protein family A (Hsp70) member 5)
- EXOC4 (exocyst complex component 4)
- SMYD3 (SET and MYND domain containing 3)
- EXT1 (exostosin glycosyltransferase 1)
- HNRNPH1 (heterogeneous nuclear ribonucleoprotein H1)
- KRT86 (keratin 86)
- RPS3 (ribosomal protein S3)
- ATAD2 (ATPase family AAA domain containing 2)
- NPM1 (nucleophosmin 1)
- TRPC4AP (transient receptor potential cation channel subfamily C member 4 associated protein)
- ANKHD1 (ankyrin repeat and KH domain containing 1)
- MAPK8 (mitogen-activated protein kinase 8)
- CLTC (clathrin heavy chain)
- TBL1XR1 (TBL1X/Y related 1)
- FAF1 (Fas associated factor 1)
- RCOR1 (REST corepressor 1)
- UBAP2 (ubiquitin associated protein 2)
- ATF6 (activating transcription factor 6)
- VMP1 (vacuole membrane protein 1)
- VCP (valosin containing protein)
- MYO1D (myosin ID)
- HNRNPU (heterogeneous nuclear ribonucleoprotein U)
- LARP4B (La ribonucleoprotein 4B)
- NAP1L1 (nucleosome assembly protein 1 like 1)
- RABGEF1 (RAB guanine nucleotide exchange factor 1)
- SHANK2 (SH3 and multiple ankyrin repeat domains 2)
- ADIPOR2 (adiponectin receptor 2)
- PARP14 (poly(ADP-ribose) polymerase family member 14)
- ZFAND3 (zinc finger AN1-type containing 3)
- IMMP2L (inner mitochondrial membrane peptidase subunit 2)
- CTNNA1 (catenin alpha 1)
- PUM1 (pumilio RNA binding family member 1)
- EFNA5 (ephrin A5)
- ANKRD11 (ankyrin repeat domain 11)
- ANKRD17 (ankyrin repeat domain 17)
- NABP1 (nucleic acid binding protein 1)
- MCU (mitochondrial calcium uniporter)
- AEBP2 (AE binding protein 2)
- ACSL3 (acyl-CoA synthetase long chain family member 3)
- PITPNC1 (phosphatidylinositol transfer protein cytoplasmic 1)
- SYNE2 (spectrin repeat containing nuclear envelope protein 2)
- EHMT1 (euchromatic histone lysine methyltransferase 1)
- PATJ (PATJ crumbs cell polarity complex component)
- MIPOL1 (mirror-image polydactyly 1)
- NEBL (nebulette)
- IGF1R (insulin like growth factor 1 receptor)
- POLD3 (DNA polymerase delta 3, accessory subunit)
- SAMD12 (sterile alpha motif domain containing 12)
- RNASE7 (ribonuclease A family member 7)
- FNDC3B (fibronectin type III domain containing 3B)
- ASAP1 (ArfGAP with SH3 domain, ankyrin repeat and PH domain 1)
- ITCH (itchy E3 ubiquitin protein ligase)
- RAD51B (RAD51 paralog B)
- CNOT1 (CCR4-NOT transcription complex subunit 1)
- CBFA2T2 (CBFA2/RUNX1 partner transcriptional co-repressor 2)
- PUM2 (pumilio RNA binding family member 2)
- MSI2 (musashi RNA binding protein 2)
- EZH2 (enhancer of zeste 2 polycomb repressive complex 2 subunit)
- CSE1L (chromosome segregation 1 like)

Decreased expression (100):
FTH1, GAPDH, PABPC1, HMGCS1, ZMYND8, P4HB, SLC38A1, MUC6, SERPINA3, NDRG1, GRB7, ACTG1, RNF19A, ITGA3, LASP1, POTEF, SCD, PKM, ERO1A, KRT19, TMEM165, ABCC3, TAX1BP1, LMAN1, ITGA2,
PRR11, CCND1, LOC102724023, EEF2, ACSS2, GPRC5A, FADS2, NFKBIZ, RAB6A, ASPH, ZNF652, TMEM123, FASN, PPDPF, P4HA1, TPM4, NUCKS1, VAV3, TMBIM6, TMC5, OSMR, LDHA, DSPP, NCOA6, ZFP36L1,
CCNI, ESYT2, LOC112694756, MAP1LC3B, RBPJ, RPL8, YWHAB, MAP1B, KDM2A, PFN1, SETD5, DUSP4, WDR45B, PHLDB2, SRCIN1, DYNLRB1, VEGFA, PCBP2, HSP90AB1, SRRM2, RAB27B, CDH15, NTN4, RPS6KA3, RAB22A,
ARHGAP29, BCL9L, PERP, DSTN, MT2A, TAPBP, MDK, SEMA3C, MYADM, HSP90B1, S100A14, MLLT6, TXNRD1, TMEM45B, TRAM1, NFKBIA, UGCG, CD99, ITGB6, INSIG1, UBC, HILPDA, RAI1, S100A9, KIF5B
